Expression In Hippocampus Of 20 Wk N171-82Q HD Mice GSE44306
Mus musculus, Enrichr library HDSigDB Mouse 2021

Study: GSE44306
Set type: gene signatures collected for Huntington's disease research
Resource: https://www.hdinhd.org/

Genes (251):
Aatf, Acta1, Adamts17, Adcy1, Adra1d, Ahcyl2, Ak7, Alms1, Alox12b, Angpt1, Anln, Ano3, Anxa11, Arc, Arhgap39, Arpc2, Atad2b, Atp2b1, Baiap2, Bambi, Bex6, Bok, Brinp1, C1ql2, C1ql3,
Cabp7, Cacna1g, Cacna1h, Camk2a, Camk2d, Camk2n2, Camkk1, Camta2, Cap2, Capn2, Capsl, Cbx4, Cdc40, Cdh10, Cdh18, Cdh24, Cep78, Cgn, Cgref1, Chgb, Cirbp, Cks2, Clcnkb, Cnih2, Cnksr2,
Cntn6, Cpne9, Cpxm2, Cracdl, Cspp1, Ctxn1, Cyp4x1, Ddn, Ddx5, Dgat2, Dgkz, Dlgap1, Dmrt2, Drd5, Dsp, Dusp7, Ece2, Ecel1, Eif2ak2, Ell2, Emb, Enc1, Epn3, Epop, Etfbkmt,
Evc2, Extl1, Eya4, Fam117a, Fam131a, Fam163b, Fosl2, Gab2, Gabra5, Gabrd, Gal3st3, Galnt13, Galnt17, Gbe1, Gdi1, Ggact, Git1, Gjd3, Gnai2, Gng4, Gpd1, Gpr139, Grb10, Grid2, Grin2a,
Grm2, Gtf2a1, Gxylt2, Hmcn1, Homer3, Hspa1a, Hspa1b, Htr1b, Htr4, Htra4, Iqgap2, Itpka, Jph1, Jun, Kalrn, Kcng2, Kcnh3, Kcnj9, Kcnk4, Kcnq3, Kctd4, Kdm7a, Kin, Krt33a, Lct,
Lefty1, Lgals8, Lhfpl5, Limd2, Lin28b, Lin7b, Lingo3, Lratd1, Lrrc10b, Lurap1l, Ly6k, Lynx1, Lyst, Lzts3, Marcks, Mast1, Mast3, Mdga1, Meis1, Mid2, Mybl1, Myo9a, Nagk, Nat14, Nell2,
Neurl1b, Nfya, Nkd2, Nol3, Npas4, Npnt, Nptx1, Nrep, Nsmf, Nts, Ntsr1, Olfm1, Olfm2, Olfml2b, Onecut2, Optn, Orai2, Pabpn1, Pcdh11x, Pcdhb18, Pdzd2, Penk, Pgbd5, Pgrmc1, Pitpnm2,
Plaat1, Plk2, Plk5, Ppp1r1a, Ppp3ca, Prkcb, Prkcd, Prnp, Psrc1, Ptgs2, Rab15, Rasd1, Rasd2, Rasgrp1, Rasl10a, Rasl11a, Rbm25, Rfc4, Rfx3, Rgs13, Rin1, Riok1, Rmdn2, Ror1, Rskr,
Rufy3, Ryr1, Scn7a, Scn9a, Scrn1, Sdc1, Sema3a, Sema7a, Septin5, Sfmbt2, Siglec15, Sipa1l2, Skor1, Slc30a3, Smad3, Smoc2, Snapin, Snx4, Sowaha, Sp4, Spag6l, Sstr4, Stat6, Stxbp6, Suv39h1,
Sv2c, Syngap1, Syt7, Tafa1, Tanc1, Tbc1d31, Tcerg1, Tcp11l1, Thbs3, Tmsb10, Tnfrsf25, Trpc6, Ttc28, Tvp23a, Usp48, Usp6nl, Utf1, Vwa3b, Wdr41, Wdr6, Wfs1, Wipf3, Wnt11, Ywhah, Zgrf1,
Zmynd8
